Idalopirdine
Homo sapiens, Enrichr library LINCS L1000 Chem Pert Consensus Sigs

Set type: genes differentially expressed after treatment with a drug or compound
Resource: https://maayanlab.cloud/sigcom-lincs/#/Download

Up-regulated or higher (248):
SGCE, ECHDC3, SLC43A3, FBXO11, RCBTB2, PRDX2, BST2, ATP2A2, ALOX15B, FADS1, NBPF10, DSP, PHF20, TNNT1, YME1L1, PHLDA2, EEF1D, SQLE, NOTCH2NLA, ABCC4, MAGI2, MB, THBD, LY6E, PDZD2,
NUCKS1, PPBP, KCTD12, MEIS2, LMO3, SCG2, EIF1AY, PCLAF, FADS2, CXCL12, MGAT2, CHRDL1, TMEM176B, XPO7, AOPEP, CELSR1, OPN3, FGL2, ADIRF, CANT1, CLU, EXT1, HNRNPA3, TACSTD2, NOTCH2,
EMP2, MATN2, WIPF1, IDI1, SYNM, STK10, PFKFB3, AHNAK2, ADGRG2, MLPH, PARVA, CALCA, FBXL12, AKR7A2, PRUNE2, CXCL14, ANKRD11, HERPUD1, DEGS1, FBN2, SUSD4, MYH10, GGPS1, PNMA2, RPS4Y1,
RBM5, PYCARD, PTPN13, TYMS, CCNB2, LPL, TNFRSF10B, C2CD2, MSMO1, IARS2, THBS1, ABAT, ANXA6, HSPA1A, SLC20A1, THAP11, NDNF, INSIG1, HILPDA, PIK3C2B, STON1, CD52, GINS2, SUCLG2, TRIM22,
RASSF2, CSRP1, NAV2, AHNAK, CLDN3, MBOAT2, PFKP, MELK, ADGRL2, ANKRD10, G3BP1, SC5D, CNDP2, HNRNPAB, NQO1, OLFM1, DNAJC3, CA12, CRIP1, L1CAM, SLC1A1, RBM34, PAPSS2, DENND1B, ID3,
CBFB, TMEM100, GNAI1, ACAT2, PBX3, TGFBR3, ASCL1, DHFR, CHD7, PEG10, CAPRIN2, IL1RAP, HAT1, HSD17B11, GSPT2, NR2F2, SPOCK2, PLIN2, BLNK, AZGP1, ABCC5, CTTN, TBL1X, GPM6B, PPL,
ENDOD1, CRABP1, RRM2, TMEM255A, KIF1A, CDC25B, FCGBP, OLFML3, IGF1R, BARD1, SPP1, FMO1, NVL, RRM1, PCK1, NFASC, SPAG16, DHCR7, PECR, CDC42BPA, SLC39A6, RET, ENPP1, SERPINA1, DTX4,
PLEKHA5, PCDH9, PPFIBP1, CYB5A, LGR4, PTK2, LAPTM5, CTSC, CEP57, LXN, TSEN34, SEMA5A, PIEZO2, KCNE4, DTL, NPIPB3, DAAM1, DERA, ADAM8, FN1, LEPROTL1, FLRT3, TEAD1, OSBPL10, ST6GALNAC5,
ITIH5, TXNDC9, ITM2C, HMGCS1, MBOAT7, PLXNA2, NUP85, MKNK2, ZFP36L1, TRPS1, PTPRN2, SCUBE2, CDH1, SCD, CENPF, CD22, MMP2, GATA3, PCNA, S100A11, GAB2, NR4A2, CYP51A1, PUF60, THBS2,
CELF2, SYBU, HOXD1, PIP, TUBB2B, PCYOX1, ACSL3, FRY, HOMER2, ZNF395, DHCR24, TOMM20, ATP1A2, TYRP1, TSPYL5, ATIC, HMG20B, HSPA6, GPX3, DMAC2L, CADM1, TNS1, TNS3

Down-regulated or lower (245):
CXCL3, PLVAP, HSD17B2, FGG, FABP6, GRWD1, CSRP2, FAM3C, GJA1, PHB2, TM4SF1, S100A9, DLK1, MMP1, IRF1, CTSW, EVL, VAMP7, AKAP7, PENK, SQOR, DUOX2, MAPK13, MALL, ATP5F1D,
RRP12, NF2, BIK, IL13RA2, UBE2M, EIF5A, DIRAS2, AKR1C3, LPAR2, LGR5, SHC1, SFN, ENPP2, TUBA4A, CXCL1, TMEM158, WIF1, DUSP2, GABRP, LMO2, MAPKAPK3, PLAC8, DEFA6, KLRK1, CRTAM,
GZMB, LIMA1, GBP1, CCL5, APOL1, CHAC1, ELANE, GZMA, GZMK, TRIM28, ARPC4, CEACAM8, CXCL10, AKAP8L, TLK2, TPD52L1, NKG7, JCHAIN, MMP12, PLPP3, KDM1A, EPB41L4B, SORBS2, DGKZ, AMDHD2,
VEGFC, KRT6A, KAZN, PLAU, POLG2, BPI, NPDC1, DEFA4, KRT17, OAT, STK38L, KRT16, COL15A1, STX3, ACTN1, CD69, PLPP2, CD2, CD27, SLC6A14, RASGRP1, CTSG, CD8A, TESC, GALC,
INHBB, CXCL5, KCNN4, STAT4, RAMP1, SRC, CD93, CHEK2, PDE8B, OAZ2, CAPNS1, AGT, DEPTOR, CXCL9, S100P, OASL, IL2RG, VWF, TNFAIP6, VSNL1, LAMC2, MRPL40, FSCN1, MAGEA6, SERPING1,
CAV1, KRT5, NELL2, MAGEB2, MYB, TSPAN7, TPSAB1, ALCAM, CHPT1, ITK, SERPINI1, CCDC85B, EMX2, GEM, ALDH1A1, HEBP1, MAGEA3, E2F2, PRR5, ACTA2, KLK11, TSC22D2, SLC25A14, STC1, CST7,
HOXC6, CXCL13, DRC9, GNA11, MT1G, ITGA6, LRRN3, REG3A, MMP3, SERPINB2, TPSB2, ARL4A, CD3E, LAMA3, MED24, TARBP1, CPS1, PRKCH, PROM1, TMEM132A, TGM2, S100A2, SMAGP, UPF3B, SERPINB5,
ANXA1, RGS4, MARCKSL1, ACAP1, MMP7, S100A12, CHI3L1, SERPINB1, IFNG, SOX9, GGT1, S100A8, CARMIL1, NDRG2, IL32, DEFA5, MMP10, ZYX, CNN1, IGLL1, CSGALNACT1, CPA3, HMGCS2, LCN2, IKBKE,
CXCL8, OLFM4, MYLK, PLK2, CD200, USP11, RAB11FIP2, PRAME, DAXX, TNFSF10, PRSS21, ELP5, ABLIM1, COPS7A, BBOF1, CA2, XCL1, PI3, ATP6V1D, ADGRL4, HOPX, RNF167, ACSL5, SOCS1, PTPN7,
NAP1L3, STC2, IL1B, GPM6A, AREG, BAG2, ACE2, NUPR1, HMGA1, IDO1, REG1A, GATA2, CXCL11, PRTN3, RGCC, NPM3, CS, KCNMB1, CD7, DDAH1
